Gene list: CPC008 A375 6H-BRD-K16940042-10.0
Species: Homo sapiens
Database: Enrichr library LINCS L1000 Chem Pert
Set type: genes differentially expressed after treatment with a drug or compound
Resource: https://clue.io/

Up-regulated or higher (18):
APMAP, ASCL1, BAIAP2, CCND2, CD40, CDC14B, CLCNKB, CPNE6, CTRB2, DCAF6, DLGAP4, ENPP1, IFT81, NPM1, NR0B1, NR0B2, TGFB1, TMEM230

Down-regulated or lower (22):
- AKT1 (AKT serine/threonine kinase 1)
- EIF3M (eukaryotic translation initiation factor 3 subunit M)
- HMBS (hydroxymethylbilane synthase)
- CDKN2D (cyclin dependent kinase inhibitor 2D)
- JADE2 (jade family PHD finger 2)
- PKLR (pyruvate kinase L/R)
- CAPRIN1 (cell cycle associated protein 1)
- ABCG1 (ATP binding cassette subfamily G member 1)
- PMP22 (peripheral myelin protein 22)
- MAU2 (MAU2 sister chromatid cohesion factor)
- NTRK2 (neurotrophic receptor tyrosine kinase 2)
- PEBP1 (phosphatidylethanolamine binding protein 1)
- HOXB8 (homeobox B8)
- DLD (dihydrolipoamide dehydrogenase)
- WASHC3 (WASH complex subunit 3)
- CACNB1 (calcium voltage-gated channel auxiliary subunit beta 1)
- CYP1A1 (cytochrome P450 family 1 subfamily A member 1)
- NPBWR2 (neuropeptides B and W receptor 2)
- EPS8 (EGFR pathway substrate 8, signaling adaptor)
- TMEM109 (transmembrane protein 109)
- DMD (dystrophin)
- C1orf50 (chromosome 1 open reading frame 50)
